# Hydroxyfasudil_HS-578T

Organism: Homo sapiens
Source: Harmonizome dataset Tahoe Therapeutics Tahoe 100M Perturbation Atlas
Set type: drug perturbation
Association: gene-drug perturbation associations by differential expression of gene following drug perturbation
Measurement: gene expression by RNA-seq

Hydroxyfasudil perturbation in HS-578T cell line (Tahoe Therapeutics)

Increased expression (100):
FN1, CADM1, EXT1, HSP90AA1, NAV2, HSP90B1, RIGI, ZBTB20, HSP90AB1, PARP14, HDAC9, WWTR1, HIVEP2, ITGA2, STAT1, CDH13, SP100, FNDC3B, TRIO, HSPA8, NPM1, RBMS3, PTK2, PDE4D, ROBO1,
HSPA5, RBFOX1, BNIP3L, FBXL7, PDIA3, SOD2, ATXN1, GOLGB1, HSPA1A, NFE2L1, ZNF148, PLSCR1, VPS13B, GBE1, FMNL2, MLF1, SPTBN1, NAMPT, SMYD3, PSD3, IRF1, SAMD9, GNAI3, SHB, SQSTM1,
RRBP1, ASAP1, USP15, SPAG9, ALCAM, ESYT2, AGO3, CLU, YWHAE, CTNNA1, FAF1, EIF2AK2, RFX3, UBE2E2, RLF, JARID2, KDM2A, ENO1, AHR, ATF6, NHS, CEP350, EFNA5, DMXL1, MYH9,
PRKN, SGMS1, SMAD3, MACF1, EEF2, SVIL, MAML2, RAD51B, APP, LIMCH1, LAMC1, RAB10, HSPD1, NKAIN3, ARHGAP22, JAK1, METTL15, ARHGAP26, HSPH1, CDC42BPA, BCAS3, MX2, UMAD1, RCOR1, ABTB2

Decreased expression (100):
NDRG1, VIM, IGFBP3, COL1A1, SERPINE1, SPARC, COL1A2, GAPDH, TGFBI, F3, TIMP3, TMSB10, COL6A1, TPM4, CALD1, ADAMTS6, PKM, MAP1B, S100A9, PABPC1, CXCL8, EGR1, ADM, COL6A2, ENO2,
VEGFA, ACTG1, P4HB, CYB5R3, RPL35A, POTEF, TMEM158, TGFB1, ABI3BP, CD109, PHLDA1, PTPN12, PTMA, KCNMA1, AXL, CALR, EHD2, TPM1, TMEM165, MT2A, PFN1, SLC5A3, MARCKS, PFKFB4, NREP,
SLC38A2, UBR5, LOX, RTN4, SULF1, TAPBP, ITGA5, TUBB6, UQCRB, LGALS1, OXR1, HYCC1, PLIN3, IER3, MAP1LC3B, SH3BGRL3, MRPS6, HLA-A, GLIS3, ATP1B3, FTH1, LAMA5, CTSB, TUBB, RPL28,
HIP1, LMO4, RAB6A, ATP13A3, ITGB3, PDE3A, LOC112694756, STC2, PTPRF, CLIC4, BCAR3, HMGCS1, NBAS, ZFP36L1, TMEM39A, ADAM12, MYADM, ZC3HAV1, KIF13A, RPL30, PAG1, FBXO32, S100A11, P3H2, RAD21
